Embryonic Hescs Sirna-Mediated Hesc-Essential GSE103846 5
Homo sapiens, Enrichr library RNAseq Automatic GEO Signatures Human

Study: GSE103846
Set type: genes differentially expressed between conditions of a GEO RNA-seq study

Up-regulated or higher (250):
ABCD4, ADAM33, ADAMTS1, ADCY2, AK4, AP1G2, APPL1, ARHGEF7, ARL5A, ARL6IP1, ATAT1, ATP5MF, BASP1, BBS1, BNIP3, BRK1, BTBD3, C9orf72, CA14, CALD1, CAMK2D, CCKBR, CCNL2, CDH2, CELSR2,
CENPE, CEP43, CETN2, CGGBP1, CHGA, CHKB, CITED2, CNTNAP2, CNTNAP3B, COL6A2, COQ7, COX16, CREBL2, CTD-2287O16.1, CTDSPL, CYP26A1, DACT1, DCAF6, DDX11, DDX17, DPPA4, DPYSL3, DUSP16, DUSP6, DYNLRB1,
ELK3, ENTPD4, ENTREP1, EPB41L5, EPHA1, ERCC4, ERG28, ERO1A, FARP1, FCHSD1, FEZ1, FGD6, FGF4, FGFR2, FLOT1, FN1, FOXA2, FOXO1, FRS2, FRY, FZD5, FZD8, GABARAP, GABBR1, GAP43,
GBA1LP, GBP4, GDI1, GFPT2, GLI3, GNG12, GOLPH3L, GPC3, GPC4, GRAMD1B, H3-3A, HINT1, HIVEP1, HMGB3, HNRNPH1, HS6ST2, HSPBAP1, HYCC1, IDI1, IER3, IGLON5, IL17RD, ITSN1, JPH1, JUND,
KCTD10, KCTD12, KDM6B, KIF21B, KLF13, LAMC1, LEFTY2, LENG9, LEPROT, LGR4, LIX1L, LRIG1, MACF1, MAGT1, MAML2, MARCKSL1, MBD6, MCHR1, MFGE8, MOSPD2, MSANTD3-TMEFF1, MSMO1, MT-ND3, MTMR11, MTMR4,
MXD4, MXRA7, NAA80, NDUFA2, NLGN4X, NOMO3, NOVA1, NREP, NRIP3, NSA2, NTS, PABPC1L, PAK1, PCDH18, PCLAF, PFN2, PGGHG, PGPEP1, PHC2, PHYKPL, PI4KAP2, PIK3R2, PLK2, PNKP, PNRC2,
POLG2, POLR2L, POLR3G, POMP, POU5F1, PPIA, PRAG1, PRICKLE1, PRICKLE4, PROM1, PTTG1, RAP2B, RASGRF2, RBM47, RBM6, RBPMS, RCAN3, RFLNB, RIC1, RMDN3, RP11-572P18.1, RPL17-C18orf32, RPL21P75, RPL23, RPL23AP42,
RPL28, RPL32, RPL38, RPL4, RPL41, RPL7, RPS13, RPS15A, RPS20, RPS23, RPS27, RPS3, RRAGD, RTRAF, SELENBP1, SEMA6D, SEPTIN6, SERPINB9, SERPING1, SETD3, SFRP1, SH3BP4, SINHCAF, SLC16A10, SLC35A1,
SLC38A2, SMPD1, SNRPD2, SNRPN, SOX12, SOX21, SPCS2, SPOCK1, SPRY2, SRGAP2B, STAT2, STK38L, STMN1, STYX, SUPT20H, TACC2, TBL1XR1, TCF7L1, TCF7L2, TERF1, TMEM109, TMEM132A, TMSB10, TMSB4X, TMTC4,
TP53BP1, TPM4, TRAPPC1, TRAPPC6B, TRIM3, TSPAN6, TUBA1A, TUBGCP6, TXNIP, TYRO3, UBE2H, UBE2R2, UBXN11, VCAN, VPS13A, VPS36, WDR26, YWHAE, YWHAZ, ZEB2, ZIC2, ZKSCAN3, ZNF134, ZNF398, ZXDB

Down-regulated or lower (250):
RTN4RL2 ZSWIM3 INSR ISOC2 ADCK2 RIOX1 AAK1 AC007192.4 AGPAT2 RP11-159J3.1 AXL PCK2 CDH3 STAT6 SAMHD1 LONP1 FBRSL1 SPATA13 PLCD3 BRINP1 SLC15A3 UPK3B CKB SPARC KIAA0930
AIMP2 ERBB2 LRRC4B FOXP4 LHFPL6 BCL9L SREBF1 SLC7A8 CD24P4 TRMT61A IQSEC2 ADCY5 PHLDA2 SLC3A2 TIMP4 ITGA3 ZNF710 VRTN CEP170B C1orf116 DSP KRT18 ACTG2 MYCN AGRN
ADAMTS4 SLC7A5 ID3 MRGPRF DUT EMC6 TNFRSF8 IGSF21 FXYD5 RFLNA ADCY3 DUSP5 CRYBG1 AHCY SACK1G NCOR2 PTCH1 YJU2 RP11-20O24.4 MOCOS PXN PTBP3 ALPL MRPS30 CPT1A
GAL AL078584.1 FLNA RAB11FIP5 IGFBP4 DUSP4 RP11-73M18.2 FADS2 EEF2 TTC9 PIM1 UNC5B POR CACNA2D2 SORBS3 TPST2 PAQR7 CHPF SEMA4A MCAM SOCS3 COL1A1 TRAF3IP2 CCN1 FAM78A
HES1 CD248 KDM2B POU2F3 TMED1 CYP2S1 ARHGAP23 CLUH NUAK2 FADS1 AC009950.1 MYO1C CD9 RP11-651P23.4 GABRA5 FREM2 LSR KCNK5 DLK1 CCDC74B CNN1 SMTNL2 PYGM FOXO4 PTP4A3
TNFAIP2 SFN CHST9 SLC16A2 ERRFI1 SEMA6B NOLC1 DGKZP1 NCLN IRF2BPL HK1 ARHGEF4 SLC38A5 DCLK1 MRPL38 SLC7A1 TTLL12 IGSF9B PPIF CDH1 INTS13 JPH4 SCNN1A C1orf94 NOC2L
PEPD APELA FOXA3 VEGFA RARG VGF TSHZ3 LA16C-431H6.6 KLHDC7A MRPL10 WASH3P PDE6G DLST UTF1 CACNG7 LRATD2 PLXNA1 PIEZO1 SYT2 TENT5B PPARGC1B PTGES3 PKM FOSL2 RAC1P2
RPS24P8 MROH1 MMP15 SUSD4 SCUBE1 BCR CLDN7 JARID2 GPHN EFHD2 MIDEAS N4BP3 ALDOA SALL2 KRT8 SLC1A5 OLFM1 PPP1R1B PTGIS TAPBP ETV4 ADAMTS16 ALPG NAV2 ITGA6
DDR1 AMOTL1 PEG10 BCAR1 PLXNB2 GDPD5 CTD-3074O7.11 RP11-544M22.13 C6orf132 NOTCH1 SCARB1 NMRK2 LPCAT1 LCP1 LINC03040 LHFPL4 CREB3L1 PARM1 IL27RA SOX15 CCDC88C PRR7 LAMA5 ANKRD33B MEIS3
CHCHD10 RITA1 NPIPB3 CDC42EP1 ZMIZ1 RIMS4 TMEM59L WFDC2 JADE2 FCHO1 DAG1 IGSF8 PALM2AKAP2 LGI2 ACAP1 FAM86B1 REV3L CCND1 TNRC18 IPO4 TUBA4A NPR1 FASN VCL TPRN
